Organism: Homo sapiens
Source: Enrichr library LINCS L1000 Chem Pert
Set type: genes differentially expressed after treatment with a drug or compound
Resource: https://clue.io/

Up-regulated or higher (104):
- CYLD (CYLD lysine 63 deubiquitinase)
- LAP3 (leucine aminopeptidase 3)
- KLF9 (KLF transcription factor 9)
- ARID5B (AT-rich interaction domain 5B)
- CCNF (cyclin F)
- CNPY2 (canopy FGF signaling regulator 2)
- LINC01565 (long independently transcribed non-coding RNA 1565)
- APOO (apolipoprotein O)
- ZSCAN5A (zinc finger and SCAN domain containing 5A)
- GYS1 (glycogen synthase 1)
- ATP2B1 (ATPase plasma membrane Ca2+ transporting 1)
- OXA1L (OXA1L mitochondrial inner membrane insertase)
- PTPN22 (protein tyrosine phosphatase non-receptor type 22)
- FDFT1 (farnesyl-diphosphate farnesyltransferase 1)
- GOLGA1 (golgin A1)
- ALG12 (ALG12 alpha-1,6-mannosyltransferase)
- LY75 (lymphocyte antigen 75)
- CARMIL1 (capping protein regulator and myosin 1 linker 1)
- CCDC93 (CCC complex scaffolding subunit CCDC93)
- GATA3 (GATA binding protein 3)
- CCR9 (C-C motif chemokine receptor 9)
- CR2 (complement C3d receptor 2)
- AMDHD2 (amidohydrolase domain containing 2)
- HBB (hemoglobin subunit beta)
- TNK2 (tyrosine kinase non receptor 2)
- ZSWIM1 (zinc finger SWIM-type containing 1)
- EPS15 (epidermal growth factor receptor pathway substrate 15)
- HNF4G (hepatocyte nuclear factor 4 gamma)
- CFH (complement factor H)
- FAM149B1 (family with sequence similarity 149 member B1)
- ATP6V1E1 (ATPase H+ transporting V1 subunit E1)
- ELAC2 (elaC ribonuclease Z 2)
- CACNG5 (calcium voltage-gated channel auxiliary subunit gamma 5)
- AKR1A1 (aldo-keto reductase family 1 member A1)
- BBX (BBX high mobility group box domain containing)
- CACNA1I (calcium voltage-gated channel subunit alpha1 I)
- REG1CP (regenerating family member 1 gamma, pseudogene)
- PRKG1 (protein kinase cGMP-dependent 1)
- PRCP (prolylcarboxypeptidase)
- ATRX (ATRX chromatin remodeler)
- ADCYAP1 (adenylate cyclase activating polypeptide 1)
- DPM2 (dolichyl-phosphate mannosyltransferase subunit 2, regulatory)
- MYOZ1 (myozenin 1)
- ATG12 (autophagy related 12)
- CTRL (chymotrypsin like)
- C11orf71 (chromosome 11 open reading frame 71)
- CHD8 (chromodomain helicase DNA binding protein 8)
- AKIRIN2-AS1
- COIL (coilin)
- CCR1 (C-C motif chemokine receptor 1)
- GPR137 (G protein-coupled receptor 137)
- CACNA2D2 (calcium voltage-gated channel auxiliary subunit alpha2delta 2)
- BAG4 (BAG cochaperone 4)
- JPT2 (Jupiter microtubule associated homolog 2)
- HLA-DMA (major histocompatibility complex, class II, DM alpha)
- TCF12 (transcription factor 12)
- TBC1D1 (TBC1 domain family member 1)
- ZSCAN2 (zinc finger and SCAN domain containing 2)
- IGSF9B (immunoglobulin superfamily member 9B)
- TANC2 (tetratricopeptide repeat, ankyrin repeat and coiled-coil containing 2)
- ABCE1 (ATP binding cassette subfamily E member 1)
- IQGAP1 (IQ motif containing GTPase activating protein 1)
- ARHGAP19 (Rho GTPase activating protein 19)
- KCNK7 (potassium two pore domain channel subfamily K member 7)
- ABCF1 (ATP binding cassette subfamily F member 1)
- USP14 (ubiquitin specific peptidase 14)
- TAF1A (TATA-box binding protein associated factor, RNA polymerase I subunit A)
- CSNK2A1 (casein kinase 2 alpha 1)
- CHMP1B (charged multivesicular body protein 1B)
- KLHL21 (kelch like family member 21)
- NIPSNAP1 (nipsnap homolog 1)
- CALY (calcyon neuron specific vesicular protein)
- PPP2R5B (protein phosphatase 2 regulatory subunit B'beta)
- POU5F1P4 (POU class 5 homeobox 1 pseudogene 4)
- ZNF862 (zinc finger protein 862)
- KCNK1 (potassium two pore domain channel subfamily K member 1)
- NOTCH1 (notch receptor 1)
- ZWILCH (zwilch kinetochore protein)
- RBPMS (RNA binding protein, mRNA processing factor)
- EPS8L1 (EPS8 signaling adaptor L1)
- HOMER2 (homer scaffold protein 2)
- PPIL2 (peptidylprolyl isomerase like 2)
- ATXN10 (ataxin 10)
- CDC42EP4 (CDC42 effector protein 4)
- CCL19 (C-C motif chemokine ligand 19)
- FCER1G (Fc epsilon receptor Ig)
- CCDC59 (coiled-coil domain containing 59)
- IFT81 (intraflagellar transport 81)
- UTP25 (UTP25 small subunit processome component)
- CACNG4 (calcium voltage-gated channel auxiliary subunit gamma 4)
- ASIC2 (acid sensing ion channel subunit 2)
- ABCA5 (ATP binding cassette subfamily A member 5)
- ARHGAP22 (Rho GTPase activating protein 22)
- AASS (aminoadipate-semialdehyde synthase)
- COL10A1 (collagen type X alpha 1 chain)
- TALDO1 (transaldolase 1)
- ZXDC (ZXD family zinc finger C)
- ZXDB (zinc finger X-linked duplicated B)
- AQP7 (aquaporin 7)
- RAD50 (RAD50 double strand break repair protein)
- ZWINT (ZW10 interacting kinetochore protein)
- SPAG7 (sperm associated antigen 7)
- ARHGAP28 (Rho GTPase activating protein 28)
- AQP1 (aquaporin 1 (Colton blood group))

Down-regulated or lower (64):
- AAGAB (alpha and gamma adaptin binding protein)
- ACAA1 (acetyl-CoA acyltransferase 1)
- ACRV1 (acrosomal vesicle protein 1)
- ACTL7A (actin like 7A)
- AGL (amylo-alpha-1,6-glucosidase and 4-alpha-glucanotransferase)
- ALDH18A1 (aldehyde dehydrogenase 18 family member A1)
- ALPK3 (alpha kinase 3)
- ATP5PF (ATP synthase peripheral stalk subunit F6)
- ATXN1 (ataxin 1)
- BIN3 (bridging integrator 3)
- BMP2 (bone morphogenetic protein 2)
- C3 (complement C3)
- CCDC25 (coiled-coil domain containing 25)
- CCHCR1 (coiled-coil alpha-helical rod protein 1)
- COASY (Coenzyme A synthase)
- CREBL2 (cAMP responsive element binding protein like 2)
- CYP2E1 (cytochrome P450 family 2 subfamily E member 1)
- DICER1 (dicer 1, ribonuclease III)
- DOCK6 (dedicator of cytokinesis 6)
- DTNA (dystrobrevin alpha)
- EPB41L1 (erythrocyte membrane protein band 4.1 like 1)
- EPS8L1 (EPS8 signaling adaptor L1)
- FEZ2 (fasciculation and elongation protein zeta 2)
- GABPB1-IT1 (GABPB1 intronic transcript)
- GNAO1 (G protein subunit alpha o1)
- HK1 (hexokinase 1)
- HSPH1 (heat shock protein family H (Hsp110) member 1)
- IGHM (immunoglobulin heavy constant mu)
- INPP1 (inositol polyphosphate-1-phosphatase)
- IPO13 (importin 13)
- KERA (keratocan)
- KIF22 (kinesin family member 22)
- KXD1 (KxDL motif containing 1)
- LHX1 (LIM homeobox 1)
- MELK (maternal embryonic leucine zipper kinase)
- MIIP (migration and invasion inhibitory protein)
- MNAT1 (MNAT1 component of CDK activating kinase)
- MPC2 (mitochondrial pyruvate carrier 2)
- MYDGF (myeloid derived growth factor)
- NHLRC2 (NHL repeat containing 2)
- NPEPL1 (aminopeptidase like 1)
- NRAS (NRAS proto-oncogene, GTPase)
- NSUN5 (NOP2/Sun RNA methyltransferase 5)
- NT5DC2 (5'-nucleotidase domain containing 2)
- PDGFRL (platelet derived growth factor receptor like)
- PLA2G2E (phospholipase A2 group IIE)
- PLXNA1 (plexin A1)
- PRDM14 (PR/SET domain 14)
- PSG3 (pregnancy specific beta-1-glycoprotein 3)
- PTMA (prothymosin alpha)
- RFC2 (replication factor C subunit 2)
- RFPL2 (ret finger protein like 2)
- RFX1 (regulatory factor X1)
- RGS9 (regulator of G protein signaling 9)
- SEC63 (SEC63 protein translocation regulator)
- SLC19A4P (solute carrier family 19 member 4, pseudogene)
- SSTR3 (somatostatin receptor 3)
- STK17A (serine/threonine kinase 17a)
- TBX3 (T-box transcription factor 3)
- TGM2 (transglutaminase 2)
- TIAM1 (TIAM Rac1 associated GEF 1)
- WASHC4 (WASH complex subunit 4)
- ZNF232 (zinc finger protein 232)
- ZNF586 (zinc finger protein 586)

Gene set: CPC004 MCF7 6H-digoxin-10.0
